Engineering Histone-Recognition Revealing Chromosomal GSE57575 2
Mus musculus, Enrichr library RNAseq Automatic GEO Signatures Mouse

Study: GSE57575
Set type: genes differentially expressed between conditions of a GEO RNA-seq study

Up-regulated or higher (250):
Nkx2-4, Ltk, Grk1, 1700019A02Rik, Rpsa-ps10, Smtnl1, Taf9b, Nupr1, Igfbp7, Elapor2, Tuba1a, AC133095.2, Naaa, Gm42857, Gdf3, Tubb3, Fam174a, Alcam, Ppp1r1a, Ephx2, Lefty2, Gm45038, Trh, Igf2, Dbp,
Selenow, Mmp23, Lrrn4, 1700001O22Rik, Hhip, Gm12481, Gm5699, Obox4-ps14, Or51ab3, Gm20657, Magea2, 4930524B15Rik, Gm21036, Spmip11, Dusp26, Sgo2b, Rasgrp1, Cbx4, Foxc1, GM9747, Gm15085, Xlr5b, Scml2, Pltp, Alyreffm16,
Ptn, Gm21542, Lst1, Adrb3, Dcdc2c, Pramel3e, Mdk, Insl3, Peg12, Anapc13, Wdr20rt, Gm13722, Sdc2, Galnt16, Rpgrip1, Cpsf4l, Tpbg, Hoxd9, Adamts19, mt-Nd6, Gpc3, Obox4-ps28, Rhox2a, Pwwp4b, Rpl28,
Gm15501, Duxbl1, Xlr5a, Cdhr1, Cited1, Cst3, Gm13144, Trim30d, Sall2, Acss1, Pramel3c, Nes, Gm42420, Lamtor3l, Smarcd3, Nlrp5-ps, Rpl10l, Fyb1, Mt1, Ddah2, Gm3650, 2610042L04Rik, Gdf1, Gm38356, Fut9,
Gm6641, Serpina3m, Alyreffm5, Magea5, Macroh2a1, Rps6-ps4, AC163611.1, Cox7b2, Gm6158, Atp10a, Prkcq, Gm26920, Mageb2, Rhox2h, Xlr3c, 1700013H16Rik, Gm12463, Tesc, Ube2l6, Tcstv2c, Smim45, Dcaf8l, Styxl2, Gm10401, Gm42715,
Olah, Zfp993, 2300002M23Rik, Map2, Fxyd6, Rhox2b, Ap1s3, Rpl28-ps1, Gm15091, Glrb, Apobec2, Cd19, Luzp4, Pof1b, Pced1b, Aurkc, Mok, Gm10439, GM21293, Gm10036, Lmx1b, Mt2, Nr2f1, Tcstv5a, Nxf3,
Alms1-ps2, Fam193b, Homer3, Fgf13, Fam43b, Dmrtc2, Tcte2, Cfp, AU022751, Rhox2g, Gm10406, Pax6, Slc43a1, Gm44984, Ly6g6e, Elmo1, Tnnt1, Arf5, Lmo1, Prph, Crlf2, Patl2, Zbbx, Tsc22d3, Apela,
Col9a2, Gm15127, Fgf8, Tfeb, Cdkn1c, Prdm5, Ncbp2as2, Ifitm1, Gm21983, Zfp488, Ushbp1, Ebi3, Syndig1, Ccno, Bcan, AC152063.15, Tagln3, Magea14, Stmn1, Pdlim3, Pkd2l1, Pkhd1, Zfp677, Irs4, Got1l1,
Mif, Lpcat4, Apln, Efhc2, Miip, Sox18, BC061212, Nudt11, Zic2, Nat2, Klhl13, Ttll3, Gm45105, Crabp2, Pdha2, Ikzf1, Gm8355, Rhox2c, Gm3252, Tdpoz8, Twist1, Mlf1, Xlr5c, Shisal2a, Ott,
Lbx1, Cdc42ep5, Rab3b, Ndn, Rnf122, Gm8488, Serpinc1, Prss50, Gap43, B3gat1, Serpinb6c, Slc27a2, Ltb, Vopp1, Nsg2, Ckb, Gm6311, Aass, Ano9, Dtx1, Cacnb3, Fgf17, Fsip2l, Dcdc2a, Comtd1

Down-regulated or lower (250):
Abcc2, Ablim1, Acad10, Acan, Actn4, Adad2, Adora1, Aff4, Akap11, Alg10, Amn, Amot, Ank1, Ankrd1, Ankrd28, Ankrd33b, Anpep, Anxa2, Anxa3, Anxa5, Ap2m1-ps, Hap1, Apol8, Aqp8, Arhgap29,
Arhgap5, Arhgdib, Arhgef10, Arid5b, Atp11a, Atp13a3, Atp2a3, Atp2c2, B4galnt3, Bak1, Bmper, Cacng7, Cald1, Calml4, Camk2a, Capn2, Cavin1, Ccdc3, Ccn2, Cdk12, Chst11, Clgn, Clic6, Clu, Cnga3,
Cobl, Cog5, Col4a1, Col4a2, Col6a5, Cpe, Crocc2, Ctbp2, Ctsh, Cubn, Cyb5d1, Dab2, Ddah1, Ddx3y, Dhx9, Dna2, Dnah10, Dnmt3a, Dram1, Dsc2, Dsg2, Dusp4, Dysf, Eif2s3y, Eif4a-ps4,
Enpep, Epas1, Epha8, Etv1, F2r, Fan1, Fanci, Fkbp10, Flnb, Flrt3, G3bp2, Gata4, Gata6, Gfap, Gja1, Glipr1, Gm10052, Gm10171, Gm10259, Gm14117, Gm14388, Gm14401, Gm14584, Gm15429, Gm15784,
Gm15801, GM20425, Gm20431, Gm21985, Gm2223, Gm28036, Gm38393, Gm4202, Gm45234, Gm5884, Gm8783, Gpd2, Grik3, Gsn, Habp2, Hbegf, Heatr1, Hkdc1, Hlcs, Hs3st1, Htra1, Idi1-ps1, Inf2, Insyn2b, Ipo9,
Irf8, Islr2, Itga3, Itgam, Itgb4, Jarid2, Jmjd1c, Kank1, Kbtbd11, Kdm6a, Kif26a, Kif5b, Kpna1, Lama1, Lamc2, Lcor, Lpcat1, Mageb16-ps2, Mbnl2, Mov10l1, Msrb3, Mtdh, Myh6, Myo18b, Myo1c,
Myo7a, Ncapd2, Nfkb1, Nkx6-3, Nostrin, Nsf, Nt5e, Nup153, Nup58, Nxf7, Osbpl3, Pakap, Parp14, Parvb, Pde9a, Pdk1, Pdpr, Peg10, Pfkm, Pgam1-ps2, Pik3c2a, Pla2g12b, Plat, Polr2b, Pon2,
Pou2f3, Ppfibp1, Ppp4r1, Prkci, Prpf4b, Prune2, Psmd1, Pstpip2, Ptpn3, Rapgef5, Rapgef6, Rbm47, Rbmyf5, Rbpj, Rnf4, Runx1, Sack1h, Selenon, Septin10, Sgk1, Slc13a5, Slc23a2, Slc26a2, Slc39a10, Slc39a14,
Slc6a1, Slc7a1, Slco2a1, Sox17, Sox7, Spred1, Srgn, Stag1, Stat3, Steap2, Susd4, Syne2, Tarbp1, Tasor2, Tdgf1-ps1, Tdrd1, Tex15, Tgfbr2, Tgm1, Thada, Timm21, Timp2, Tinagl1, Tle4, Tmem131,
Tmem179, Tns3, Tns4, Trim25, Trim29, Ttc12, Uba1y, Ube3c, Unc45b, Uty, Blm, Vps8, Vwa3b, Xpo4, Ykt6, Zdhhc5, Zfp1005, Zfp365, Zfp36l1, Zfp518b, Zfp532, Zfp640, Zfp986, Zfp997, Zfy1
